Genes Up-Regulated In Striatal Expression In Vehicle Treated PDE10A KO Mice Vs WT Mice GSE40377
Homo sapiens, Enrichr library HDSigDB Human 2021

Study: GSE40377
Set type: gene signatures collected for Huntington's disease research
Resource: https://www.hdinhd.org/

Genes (42):
H4C5, H3C13, GNB4, SEMA3E, LORICRIN, SLC7A8, H4C3, H3C15, H4C14, H4C2, PDYN, RAB3C, TRIM17, H2BC11, H4C12, H4C15, H3C14, NNAT, H2BC5, H4C6, DGAT2, H2BC21, TMEM41A, CPNE2, CHMP1B,
FAM43A, H4C9, H3C2, H2BC7, H4C13, H4C11, H2BC4, COCH, H2BC13, H2BC8, H2BC6, H4C1, H2BC10, H4C4, DUSP14, H4C8, H4C16
